Cell-essential genes in Caov-4
Homo sapiens, BioGRID ORCS

Genes with a Scaled Bayesian Factor (BF) greater than 0 were identified as fitness genes (hits) for this cell line in this CRISPR screen. The modified BAGEL analysis computed gene-level BFs by the sgRNAs by averaging them instead of summing them. A 5% FDR threshold was used.

Cells: Caov-4 (Ovary Adenocarcinoma Cell Line)
Setup: Timecourse, 14 Days
Phenotype: cell proliferation
Library: Human CRISPR Library v.1.1 (CRISPRn, knockout, Cas9)
Format: Pool, negative selection
Genes scored: 17995
Analysis: BAGEL
Hit criterion: Score.1 (Bayes Factor) > 0.0
Study: Behan FM (2019), PMID 30971826

Hits (1213):
USP17L5, PLGLB2, NPIPA5, NAA50, ATP6V0D1, NEDD8, RPL27A, SS18L2, WDHD1, RPL17, AQR, MFAP1, YJU2, MVD, IGBP1, YPEL5, POLR2C, UPF1, PABPN1, RPS23, SRP19, RPL19, RPS2, RPL18A, EIF2B2,
CDK1, INTS11, LSM3, RPS20, RPL30, RACGAP1, SF3B3, YRDC, RPL3, SF3B2, PHF5A, PRPF19, HSPA9, RPS11, WEE1, GTF2E2, AURKB, HNRNPK, RBM14, GINS1, PSMA6, PLK1, RBMX, PKMYT1, ARL2,
CLP1, MCM3AP, H2AC14, KIF11, RBX1, KARS1, RPA3, MAD2L1, SPC25, VCP, ANAPC10, WDR33, RPL13, RPS19, RPL23, RPLP1, POLR2B, PHB1, KIF18A, RPS15, SARS1, CIAO3, PSMA2, DAD1, PSMB6,
CKAP5, ACTR10, ELOB, TSG101, FBXO5, PPP4C, NEDD1, RPL5, SF1, ECD, GMPPB, RPL31, EIF3B, CDT1, EIF4A3, EEF1A1, BCL2L2-PABPN1, BANF1, ARIH1, UBL5, UBA52, TUBGCP4, TICRR, THOC2, SRSF3,
SRP54, SNRPG, SNRPF, SNRPE, SNRPD3, SNRPA1, PRELID3B, SF3B5, SF3B6, RRM1, RPS4X, RPS18, RPS15A, RPS12, RPL34, RPL15, RGPD6, RAN, PUF60, PRELID1, POLR2K, POLR2A, PHB2, SNU13, H2BC7,
GPX4, FAM86B1, EIF1AX, DHDDS, CDC27, IARS1, LSM5, RPL37A, COPB1, MED20, PRC1, SNRPD1, PPP1R12A, RPL7, NUS1, UBE2I, CSNK1A1, SEH1L, DNM2, MARS1, EEF2, POLR2G, PRPF38A, NUP93, MCM2,
RPL7A, CFLAR, SBDS, BIRC5, PSMA3, RTF2, CDC45, CDC7, CDC16, KIF23, TSR2, PCNA, ABCE1, MED6, RPLP2, SEC13, XAB2, YARS1, HMGCS1, ACTR2, POLD1, PAFAH1B1, PSMD11, RAD51, MAT2A,
DYNC1I2, EFTUD2, XPR1, SF3A3, CNOT3, COPS6, AARS1, RPS3, PSMB3, CSE1L, FBXW11, PSMB1, PPWD1, RPS7, SRSF7, RPL36, LSM7, COPS5, CTDP1, SSU72, ACO2, PRPF38B, POLR2F, RUVBL2, RPL11,
ALG2, NUTF2, COPB2, H2BC3, PPIL4, LTO1, ANKLE2, CENPM, OGT, LSM2, ZPR1, TTC27, VIRMA, ANAPC1, ATP6V0C, SART3, ATP2A2, RAC1, SMU1, CTCF, CENPW, MED22, PHAX, SNAPC3, PRPF31,
RPA2, RPS8, TBP, EPRS1, GINS4, EIF3A, CDC23, NUBP1, MTBP, GTF3C1, RPS28, RPL32, UFD1, TBC1D3F, EIF3F, AKIRIN2, CDC20, CDC42, RPAP1, THOC5, ERH, TUBG1, RACK1, NUP85, GINS2,
CCT3, SUPT16H, SNAPC4, PRAMEF6, PSMB5, MED4, DDB1, MED11, FARSB, RPL36A, SNUPN, RPL24, CAPZB, CWC22, STX5, MAK16, GMPS, RRN3, TUBGCP3, DARS1, RPS16, EFL1, EIF3D, HNRNPL, NPLOC4,
PSMC4, RBM39, SEC63, POLR1F, PSMD3, SIN3A, TUBGCP5, NUP43, GSPT1, DBF4, WDR74, SNW1, RSL24D1, LCE1E, GPN2, USP18, ERVW-1, PPP1R10, LARS1, POLA2, HNRNPH1, H3C13, CCNE1, GPKOW, ORC6,
POLR3A, COPS8, NAA38, SRSF1, NCBP2, DONSON, COPS2, INTS2, SPC24, UBE2M, LUC7L3, ATP6V1A, BRF1, CCNK, YBX1, CRNKL1, GUK1, ESPL1, H2BC15, CHEK1, NCBP1, GET4, DTL, POLR3B, CARS1,
MED27, SNRNP200, NAPA, TOPBP1, RPSA, SENP6, CHCHD4, PRPF8, SMC4, RPL8, LSM4, DHX16, POLR2D, ATR, H3C14, CCT8, GABPA, PFDN6, SRSF11, OPA1, ZBTB35, CCNA2, PAM16, TUBGCP2, ARPC4,
POLR2H, RANGAP1, VPS28, PSMC3, GTF2B, TONSL, NUP88, BCAS2, EIF2B4, SKP2, ELL, KIN, FDFT1, CPSF3, PSMA1, DUT, MDN1, PPIL2, PNN, POLR2L, SUPV3L1, SRBD1, CDC5L, USPL1, SUPT5H,
RPL23A, MAEA, GTF2A2, DHX8, CCT6A, POLR2E, TNPO3, TTC1, RRM2, RHEB, XRCC6, PSMA5, H3C15, RNF113A, COPZ1, SACM1L, HAUS4, POLR3E, IPO13, PSMD12, MCM7, HINFP, PSMB2, MCM6, TERF1,
PFDN2, MCL1, NUDT21, CSTF3, GBF1, INTS7, TUBB, BRF2, SF3A2, PCID2, RPL10A, ISCU, RINT1, MRPL34, ALG1L1P, CHAF1A, CHMP7, RPS27A, RPS21, SON, GRB2, MT1E, PFDN1, EIF3G, SDE2,
GET3, RPS9, RPL18, TRAPPC8, RPL26, NSF, INTS4, SNAPC2, COPA, NUF2, ADSL, TUT1, DTYMK, GARS1, VPS18, RFC5, CDC37, BTAF1, PPP1CB, PSMC6, FARSA, TMED10, RCC1, MED31, PFDN5,
PSMA7, EEF1B2, UBTF, SPCS3, ISY1, CCT2, INTS8, TXNDC9, THOC3, RFC4, RPA1, NRF1, RASA4, PRAMEF5, EIF3M, INTS5, SUPT6H, RPS13, TRNT1, CPSF2, NUP160, VARS1, RPS5, ZBTB11, CENPN,
VPS4B, TXNL4A, SNRNP27, U2AF1, CDC123, RBBP6, SNRPD2, CHMP2A, NARS1, ERCC3, PNPT1, CHD4, CDC6, WARS1, U2AF2, TUBGCP6, ABCF1, KRTAP9-4, SFPQ, TXN, CSNK2B, POLD3, CLNS1A, RPL35, TUBA1B,
INTS9, SCFD1, PSMB7, CHAF1B, RAB1A, GPN1, EIF2S3, ALG1, NSA2, PPP1R11, TAF1, CDK2, ZNF705D, NKAP, KAT8, GEMIN5, RSL1D1, ANAPC2, RPF2, EIF2B3, KANSL2, CENPC, RPS6, KPNB1, FAM50A,
TANGO6, RPL21, ENY2, SNAPC5, CRCT1, USP37, SMNDC1, H2BC9, ATP6V1D, DNAJA3, RPL4, RBM22, FH, FBXW7, ZC3H13, RPL27, SLU7, KIDINS220, SSRP1, POLR3F, SLC35B1, RPS24, CENPK, KRTAP4-11, TRAPPC3,
RPL14, NOP58, PCF11, KRTAP5-6, LCE2A, INCENP, MMS22L, SEC16A, RPL12, PSMC1, HARS1, GPS1, SF3A1, H2BC4, IMP3, YAP1, BUB3, ANLN, SKA1, KRTAP5-10, ZNG1C, SRP72, FAM32A, TIMM44, PSMD1,
EIF1, MFN2, DCTN6, EIF4E, GTPBP4, HAUS7, ATP6AP1, NIFK, COX17, PAX8, UPF2, SRSF2, SNAPC1, RBBP8, TOP2A, RABGGTB, RABL2A, PLRG1, EIF3I, PDAP1, NPAT, CDC26, PPP2R3C, NCAPH, ALG11,
ATXN7L3, NAPG, RPL35A, ATP6V1C1, SEL1L, CCT7, SMG1, PPP1R8, MZT1, UBE2H, VPS25, PARD6B, CHERP, CHMP6, CTAGE9, GTF3C5, CRCP, SAP18, NCAPG, NCAPH2, GGTLC2, PSMD13, TXNRD1, LCE2B, ATP6V1G1,
MED9, EXTL3, RNPS1, ARPC2, POLE, SNRPB, POMP, TCP1, SNRNP35, COPS4, RIOK2, TUBA1C, EXOSC7, TBCD, KCMF1, RBM25, NDC80, AFG3L2, IPO11, TPX2, NUP133, PSMA4, PMPCA, RAE1, RPL6,
WDR26, ALG5, GRPEL1, LTV1, PEX13, KRT86, BYSL, DCTN5, TMEM183A, ZNF407, CRKL, KNL1, TLK2, ELP4, NRDE2, DYNC1H1, CDC40, NRBP1, PRPF4, RNGTT, DDX18, NUP98, NAMPT, YAE1, VCY,
PSTK, ATP5MG, BORA, DDX47, HSPA8, WDR43, TRAPPC2, SPDL1, WDR24, TARS1, ICE1, FDPS, GTF3C2, NUP214, KMO, NEK2, EXOSC3, KIF4A, MEPCE, RAMAC, ELOC, HTATSF1, PRP4K, XRCC5, GINS3,
GPHRB, BUD13, H2BC11, ARGLU1, POLR3K, POLD2, PSMD2, BUD31, TINF2, RRS1, NUP58, MCRS1, RPL7L1, MED14, USP39, TRAPPC11, PRIM1, UBAP1, TRAPPC5, SAP30BP, SEM1, NUCLEOLIN, HMGCR, TFIP11, EIF2B5,
GTF2F1, ACTG1, TRAPPC1, PDCD7, VOPP1, EIF3J, H3-4, DPAGT1, GFER, ARHGAP29, WWTR1, TIMM13, CFAP298, RHOQ, YY1, H2BC6, SNRNP70, HYDIN, HNRNPC, MCM5, NCAPD3, COX7B, PRPF18, UQCR10, CCNB1,
CEP192, UXT, INTS3, PRMT5, SNRNP25, RPL13A, PMF1-BGLAP, WDR77, POLR2I, THOC1, SOX17, WDR70, ETF1, RBBP4, SLC25A38, PISD, C12orf75, DDX10, HGS, ESS2, SEC61G, APEX2, AP1S2, MED28, HAUS6,
RPS14, MTREX, SGO1, DNMT1, EIF2S1, PARD3, DEXI, NOB1, CCT5, STX18, FCF1, PPP1R7, VMP1, DAP3, DHX15, SUGP1, FCGR1BP, TRIM49D1, ANAPC4, GNL3L, 729574, PSMD7, MED18, POLR3H, DDOST,
EXOSC9, TOMM40, ADAR, RPL38, GTF2H1, ATP6V1F, EIF3CL, IPO7, SQLE, RPL22, LCE2C, DGCR8, CFL1, TIMELESS, DDX39B, GOSR2, LDHA, FAF2, MED26, NXF1, PGAM4, KIF20A, UBA1, IFITM3, FIP1L1,
LCE1A, UBB, CPSF6, VBP1, GTF2A1, LCE1F, CTU1, CDK9, TRAF2, ALYREF, ZNF335, SCGB1C1, HAUS3, KMT2A, RIOK1, EIF5, ATP6V1E1, TIPIN, PSMB4, ALG14, IK, LCE5A, USP8, ITGAV, RNF4,
MED17, RAD21, ATRIP, PPP1R15B, WDR25, BCL2L1, DNAJC17, ABHD17A, NUP155, PRAC1, GPN3, PPP2R1A, SFSWAP, SRCAP, SLC39A7, SBNO1, RNPC3, DDX54, DPH3, YTHDC1, DDX20, PSMD14, CDK11A, SRP68, EIF4A1,
SETD1A, SDHC, ELP1, ELP3, NSL1, WDR5, MRPL17, TRAPPC13, BUD23, PREB, SLC4A2, SEC61B, NDUFA11, WDR75, DHX38, AVEN, TRMT112, URI1, DHX37, ACTL6A, NUP205, TBCA, UTP20, CENPE, MED30,
PSG2, GLE1, CCNC, NUP54, EIF2S2, RPLP0, NELFE, MED21, UBE2L3, CLSPN, OTOP1, RPTOR, SLC25A5, BET1, NIT2, H2AJ, H2BC13, VPS37A, UBE2NL, NCAPG2, WDR12, MRPL39, RBMX2, XRN2, DSCR4,
MRPL55, DNAJC8, UQCRFS1, PRR13, AHCTF1, MCM3, BIRC2, HNRNPU, TOMM22, SPDYE1, ECT2, TAF2, POLR1C, PYURF, SRSF6, CACTIN, ANAPC5, RPAP3, EIF3E, SOD1, CIT, BMS1, CENPI, ZBTB17, INTS12,
GNL3, PES1, RARS1, BRD4, POLRMT, CDC73, MCM4, ISCA1, MRPS28, KRTAP4-8, EIF3C, NUP153, THG1L, XRN1, NDUFB9, NDUFB3, SRRT, PDPK1, SUMO1, BUB1B, UBE2D3, TTK, SPCS2, KRTAP10-4, POU5F1,
CEP290, NUMA1, SDAD1, NAT10, MTOR, TPT1, DCTN4, GGT1, CCDC174, PSMD6, TRAIP, MT1B, DDX46, MRPL45, MRPS5, MRPL50, HSPE1, SMARCA5, SMG5, THRAP3, CENPT, PDCD2, KRTAP4-2, DHFR2, ZNG1A,
PRRC2C, NUP50, DDX6, PNISR, MCM10, PPP4R2, HLA-DRB1, OSBP, PTPN11, MBTPS1, MEIS1, POLE2, LSM14A, STXBP3, DRAP1, USP1, RPS10, ALG13, RFC3, SYVN1, SPOUT1, AK4, LMO7DN, RTF1, ZNF492,
CDK12, CUL1, BRCA1, ZWINT, GGTLC1, H2AC6, AKR1B15, ATP6V0B, CEP350, AAMP, TAF6L, KRTAP5-1, PTTG1, IDI1, CNOT9, APOOL, SKA2, LSM11, RAP1B, ATP6V1H, KRTAP9-6, SMC3, HSPA5, TOP3A, MRPS18A,
HEATR1, TOP1, DEFB114, MASTL, HBS1L, PCYT1A, WBP11, TRRAP, MRGBP, UBA6, DNAJC19, POM121C, PSMG2, KRTAP5-11, IPPK, RPE, MRPL57, UBE2V1, CCNH, WT1, ABRAXAS1, CERS2, KANSL3, YARS2, CSDE1,
ZC3H8, EPCAM, USP7, GTF3C3, KRTAP21-1, COG3, EGR2, H2AZ1, RFC2, FMO1, HYPK, FBXO9, TDG, BACC1, UCHL5, SRPRA, PDRG1, NFYC, MRPL43, ATP6AP2, ACIN1, SYF2, NSRP1, CDCA8, FUNDC2,
HEPN1, RPN2, UBR4, POP1, TXNL4B, DYNLRB1, PPRC1, RPL37, EWSR1, ZCCHC9, SAMM50, CSNK2A1, CATSPERE, NDUFAF4, TUBG2, SINHCAF, MED19, SSB, FERMT2, FADD, VPS16, H2BC12, RRP7A, MRPS34, MED25,
SKP1, ORC1, SHLD1, PIGC, RNF8, SRP14, HLA-A, LCE2D, ZNF574, PCBP2, CLDN6, GFPT1, ANAPC11, ZMAT5, CEP55, MRTO4, CD3D, KCNJ9, ITGB1, MRPS21, FDX1, OSGEP, TAF6, INTS1, MED7,
DDX21, KRTAP10-9, S100A7A, CHCHD3, MTRF1L, SMARCE1, CENPH, SUGT1, GOLGA6A, IGLON5, RFT1, ITPR2, RRP12, MRPS14, DCTN3, U2SURP, METTL14, ARHGEF33, VHL, DDX24, CIAO1, ATP5PF, BANP, DHFR, ZNF830,
LST1, LSM6, GTF2F2, SLC9B1, PLA2G4A, ADAMTSL4, NUP107, SLC7A6OS, TGS1, PEX16, EEF2KMT, ZNF207, PDCD5, PTMS, STRIP1, NCKAP1, MRPS35, GCSAML, SWT1, NSMCE3, IL5, YTHDF2, ERCC6L, DDX23, HMGA1,
DEFB103A, DSN1, RTEL1, RPAP2, CWF19L2, NOL6, FDX2, ELP2, SF3B4, PSMG4, MAX, REV3L, PHIP
